# Genes Changed In The Heart Of Dox Treated FRDAkd Mice At 20 Wk GSE98790

Organism: Homo sapiens
Source: Enrichr library HDSigDB Human 2021
Set type: gene signatures collected for Huntington's disease research
Resource: https://www.hdinhd.org/

Genes (328):
ABCC9, ABHD5, ACADS, ACVR2B, ACY3, ADGRE1, ADK, AEBP1, AIF1, AK4, AK4P3, AKAP7, AKR1B10, AKR1B15, AKR7A2, AKR7A3, AKR7L, ALDH18A1, ALDH1L2, ANAPC16, ANO10, ANXA3, APIP, APOE, APPL2,
AQP1, ARHGAP30, ARHGEF19, ARPC1B, ARRDC4, ART5, ASNS, ATF4, ATF5, ATP6AP2, ATP6V1H, ATPAF2, B2M, BBLN, BLVRB, C1QB, C1QC, C1QTNF4, C2, C4A, C4B, C4B_2, CCL4, CCL4L1, CCL4L2,
CCL8, CCN4, CD44, CD52, CD68, CD84, CDH13, CENPA, CEP112, CHAC1, CHCHD6, CHPT1, CHURC1, CLEC4D, CLEC6A, CLU, COG6, COQ10B, COX6A1, CRYBA4, CSTB, CTF1, CTNNAL1, CTSZ, CXCL1,
CXCL2, CXCL3, CYB5R1, CYCS, DAB2, DBT, DCAKD, DDO, DDR1, DELE1, DOK3, DPP3, DPY30, DRC8, DTNA, DUSP28, ECM1, EDNRB, EEF1AKMT1, EIF1AX, EIF1AY, EIF4A1, EIF4A2, ENTPD4, ENTPD5,
EPAS1, EPDR1, FAHD2A, FAHD2B, FAM234A, FBXL22, FCGR2A, FCGR2B, FCGR2C, FCGR3A, FCGR3B, FCN1, FCN2, FITM1, FKBP4, FLT1, FLVCR2, FOXRED1, FPGT-TNNI3K, FXN, GARS1, GCHFR, GDF15, GHR, GNA12,
GNG2, GNPAT, GPNMB, GPT, GRB14, GRN, GSTK1, GUCD1, GUK1, GZMM, H2BC10, H2BC11, H2BC13, H2BC21, H2BC4, H2BC5, H2BC6, H2BC7, H2BC8, HCN2, HMGN5, HMOX1, HSPD1, HTRA1, HVCN1,
ICAM1, IDH3A, IFT81, IGF1, IGSF1, IL15, ITGB3BP, KANK3, KCNIP2, KCNV2, KLHDC1, KLHL24, KMT5A, LAGE3, LCP1, LDHD, LGALS3, LGALS3BP, LGMN, LHFPL2, LMCD1, LMNA, LPXN, LRP12, LRRC20,
LSMEM1, LTO1, LYNX1, LYNX1-SLURP2, LYZ, MAN2B1, MARCHF6, MAVS, MCEE, MCF2L, MFF, MIF4GD, MKKS, MLLT11, MMP14, MMP2, MOV10L1, MPV17, MREG, MRPL34, MRPL9, MRPS25, MS4A6A, MS4A6E, MS4A7,
MTHFD2, MVP, MYO1F, NAA35, NACAD, NACC2, NAPRT, NARS1, NCF4, NCKAP1L, NDUFB6, NDUFS2, NME1, NME5, NUPR1, NUTF2, OPLAH, OXLD1, P2RY13, P2RY6, PABPC4, PACRG, PACSIN3, PAMR1, PCCA,
PEX6, PFKL, PGAP2, PGM5, PINK1, PITHD1, PKIG, PLAA, PLEKHF1, PMM1, POLR2J, POLR2J2, POLR2J3, PRDX5, PRKCB, PSAT1, PSIP1, PSMA3, PSME1, PTS, PXMP2, RAB11FIP3, RAB32, RAB5A, RAN,
RARB, RCSD1, RDM1, RIC8B, RMND1, RNF5, ROM1, RPS6KA2, RPUSD4, RSL24D1, RTN2, SASH3, SCAMP5, SCN4B, SCUBE2, SELENBP1, SEMA3F, SFRP2, SH3BP2, SH3RF2, SHISA5, SIRPA, SIRPB1, SIRPG, SKAP2,
SLC11A1, SLC15A3, SLC25A15, SLC25A26, SLC25A38, SLC25A39, SLC25A47, SLC40A1, SLC41A3, SLC4A1, SLC7A3, SLC7A5, SNAI3, SNX10, SNX4, SPRYD4, SPRYD7, SPTB, SRL, SRXN1, STX7, SVEP1, SYNGR2, SYNJ2BP, TAC1,
TARS3, TBC1D10C, TEF, THA1P, THBS2, TIMM8A, TLR2, TMEM141, TMEM42, TMEM43, TNNI3K, TNNT1, TNXA, TNXB, TREM2, TRIB3, TRPC4AP, TSC22D1, TTLL1, TYROBP, UAP1L1, UBAP2L, ULK2, UNC93B1, USP46,
VAT1, VSIG4, WT1

Study: GSE98790
